CPC012 NPC 24H-BRD-K87909389-10.0
Homo sapiens, Enrichr library LINCS L1000 Chem Pert

Set type: genes differentially expressed after treatment with a drug or compound
Resource: https://clue.io/

Up-regulated or higher (66):
- ATXN7L1 (ataxin 7 like 1)
- ATP5MG (ATP synthase membrane subunit g)
- CRB1 (crumbs cell polarity complex component 1)
- ZPBP (zona pellucida binding protein)
- ZNF84 (zinc finger protein 84)
- ITGB3 (integrin subunit beta 3)
- ZNRF4 (zinc and ring finger 4)
- ASMT (acetylserotonin O-methyltransferase)
- ST3GAL6 (ST3 beta-galactoside alpha-2,3-sialyltransferase 6)
- CPS1-IT1 (CPS1 intronic transcript 1)
- DKK3 (dickkopf Wnt signaling pathway inhibitor 3)
- DNTTIP2 (deoxynucleotidyltransferase terminal interacting protein 2)
- BCAP29 (B cell receptor associated protein 29)
- CD53 (CD53 molecule)
- ATP6V1E1 (ATPase H+ transporting V1 subunit E1)
- ZNF839 (zinc finger protein 839)
- CD7 (CD7 molecule)
- ARID1A (AT-rich interaction domain 1A)
- ZNF91 (zinc finger protein 91)
- AKR1C1 (aldo-keto reductase family 1 member C1)
- CACNG4 (calcium voltage-gated channel auxiliary subunit gamma 4)
- H4C4 (H4 clustered histone 4)
- AP3S2 (adaptor related protein complex 3 subunit sigma 2)
- GMNN (geminin DNA replication inhibitor)
- ZP2 (zona pellucida glycoprotein 2)
- FXR1 (FMR1 autosomal homolog 1)
- HEMK1 (HemK methyltransferase 1, mitochondrial release factors N(5)-glutamine)
- ZSCAN16 (zinc finger and SCAN domain containing 16)
- SIKE1 (suppressor of IKBKE 1)
- JPT2 (Jupiter microtubule associated homolog 2)
- CD55 (CD55 molecule (Cromer blood group))
- ZNHIT1 (zinc finger HIT-type containing 1)
- CD86 (CD86 molecule)
- ADI1 (acireductone dioxygenase 1)
- HADHB (hydroxyacyl-CoA dehydrogenase trifunctional multienzyme complex subunit beta)
- ARHGAP35 (Rho GTPase activating protein 35)
- COPZ2 (coat protein complex I subunit zeta 2)
- EPS8 (EGFR pathway substrate 8, signaling adaptor)
- CLDN3 (claudin 3)
- KAT7 (lysine acetyltransferase 7)
- LRRC15 (leucine rich repeat containing 15)
- AAK1 (AP2 associated kinase 1)
- SEC61A2 (SEC61 translocon subunit alpha 2)
- ZYX (zyxin)
- FMO2 (flavin containing dimethylaniline monoxygenase 2)
- C6orf62 (chromosome 6 open reading frame 62)
- NPBWR2 (neuropeptides B and W receptor 2)
- SNTB2 (syntrophin beta 2)
- KIF2C (kinesin family member 2C)
- POLR1HASP (POLR1H antisense, pseudogene)
- GDI2 (GDP dissociation inhibitor 2)
- RARB (retinoic acid receptor beta)
- PNLIPRP2 (pancreatic lipase related protein 2 (gene/pseudogene))
- PRY (PTPN13 like Y-linked)
- DEPDC5 (DEP domain containing 5, GATOR1 subcomplex subunit)
- ZNF93 (zinc finger protein 93)
- ALOX15B (arachidonate 15-lipoxygenase type B)
- CHCHD7 (coiled-coil-helix-coiled-coil-helix domain containing 7)
- AGRN (agrin)
- ZSCAN12 (zinc finger and SCAN domain containing 12)
- NR2F6 (nuclear receptor subfamily 2 group F member 6)
- PMPCA (peptidase, mitochondrial processing subunit alpha)
- PMP22 (peripheral myelin protein 22)
- ACO2 (aconitase 2)
- ZZEF1 (zinc finger ZZ-type and EF-hand domain containing 1)
- ZRSR2 (zinc finger CCCH-type, RNA binding motif and serine/arginine rich 2)

Down-regulated or lower (46):
AKAP13, ANGPT2, AOX1, APMAP, ATP2B1, ATXN10, BAHCC1, BCKDHB, BEX4, BRD3OS, CDH3, CEP76, COMMD8, CPD, CPOX, CYP51A1, DLEC1, ETF1, FBXO21, FZR1, GLUL, H2BC8, HNRNPH3, KCNK15, KDM4B,
LILRB3, LMX1B, MAP2K2, MEIS3P1, MTMR7, MVB12B, NBR1, NCR3, NOL3, NUDT9, PHKA1, PRAF2, PSG1, PTPN21, RAB3GAP2, SYNRG, TMEM230, TNFRSF25, UBOX5, YME1L1, ZWILCH
